# Mef2 Target Dusp6 P38Mapkmef2 GSE61205 1

Organism: Mus musculus
Source: Enrichr library RNAseq Automatic GEO Signatures Mouse
Set type: genes differentially expressed between conditions of a GEO RNA-seq study

Up-regulated or higher (250):
Abca1, Abca8a, Abcb1b, Adamts17, Adamts2, Adamts1, Adarb1, Adgra2, Adh1, Adh7, Adra1d, AIM1, Alcam, Aldh3a1, Alox5ap, Ano1, Anpep, Aox1, Aox3, Apcdd1, Aqp1, Arhgap18, Arsg, Arsj, Ass1,
Atp6-ps, B3galt5, Bcl6b, Bdnf, Bmp5, C1qtnf1, Cachd1, Calcrl, Cav1, Ccdc3, Ccnd1, Cd248, Cd33, Cd34, Cda, Cdh26, Cdh5, Ces1a, Ces1d, Ces1f, Cfh, Chst1, Clca2, Clca3a1, Clmp,
Cmbl, Cobll1, Col8a1, Cped1, Csf2rb, Csgalnact1, Ctxnd1, Cx3cl1, Cxcl12, Cyp2j9, Dclk2, Ddit4l, Dhrs3, Dio2, Dkk2, Dlg2, Dusp6, E130308A19Rik, Eeig2, Egr2, Lbp, Eif4a-ps4, Elmo1, Emb, Enpep,
Enpp1, Enpp2, Hlf, Epdr1, Ephx1, Ereg, Errfi1, Eva1c, Fam110c, Fam131b, Fap, Fbln7, Fetub, Fgf10, Fgf7, Foxc1, Foxl1, Fut9, Fzd1, Galnt2, Gas2, Gas6, Gas7, Gask1b, Glis3,
Gm10052, Gm12435, Gm13030, Gm13456, Gm14567, Gm15127, Gm15429, Gm21698, Gm2223, Gm28661, Gm5537, Gm5886, Gm9761, Gm9797, Gmds, Gorab, Gpm6b, Gpr149, Gprc5a, Grk5, Gulp1, Hacd4, Hmgcll1, Hs3st1, Hs3st5,
Hvcn1, Igfals, Iglon5, Il16, Il33, Il6ra, Itgb2, Itgb4, Kcnj2, Kitl, L1cam, Layn, Lbh, Lmcd1, Loxl4, Lpl, Lypd1, Lysmd2, Map6, Mctp2, Mcub, Mgat5, Mlana, Mlh3, Mmp13,
Mmp3, Mup5, Nanp, Ndst3, Ngf, Nipal1, Nmnat2, Nmnat3, Nr2f1, Nr4a3, Nrep, Nrg1, Nrsn1, Nsg1, Nxph3, Oaf, Ogfod3, Omd, Pakap, Pard3b, Pcdh18, Pcdh9, Pcdha9, Pcdhb6, Pde10a,
Pde3b, Pde4b, Pde4d, Peg10, Pgam1-ps2, Pgm2l1, Phex, Pi15, Pitpnc1, Pla2g7, Plat, Plcg2, Plin4, Ccn3, Pparg, Prickle1, Prrx1, Ptchd1, Ptgfr, Ptgir, Ptpdc1, Ptpn4, Qpct, Rab7b, Rapgef3,
Rbp1, Rerg, Rgs17, Rgs2, Rhox4b, Ror1, RP23-354L15.1, Rspo3, S1pr1, Sash1, Sectm1a, Sema6b, Sema6d, Sema7a, Septin6, Sesn3, Sh2d1b1, Slc14a1, Slc16a11, Slc43a3, Slc6a2, Slc8a1, Slpi, Smoc2, Smpd3,
Sntb2, Sod3, Xdh, Spns2, Spon2, Sqor, Steap2, Sybu, Tex19.2, Tgm5, Tinagl1, Tmod3, Tnfsf12, Tnfsfm13, Tprg1, Triobp, Trpm6, Tvp23a, Ugt1a6a, Ugt1a6b, Vcan, Vdr, Wnt5b, Zfp503, Zfp862-ps

Down-regulated or lower (250):
Vamp5, Atp2a1, Fyn, Pvalb, Ankrd23, Tnnt1, DUSP13, Myoz2, Cacnb1, Cox6a2, Prok1, Tead4, Gm10108, Gm4204, Ifi27l2a, Atp1a2, Mybpc1, Npnt, Sik1, Arpp21, Sprr1a, Casq1, Plaat3, Ctrb1, Myh6,
Myo18b, Cobl, Gm11578, Inpp4b, Sox11, C1qtnf3, Tnnc1, Itgb6, Dpep1, Apol9b, Ifi44, Alox5, Myom3, Col10a1, Armcx4, Lmod2, Tnnc2, Neurl1a, Myl6b, Xirp1, Tceal7, Nes, Myog, 2310002L09Rik, Myl1,
Abra, P2rx5, Wdr95, Pgam2, Ldb3, Ablim3, Srpk3, Igf2, Fam171a2, Actn3, Prr32, Smim22, Styxl2, H2bc13, Oasl2, Syt8, A930003A15Rik, Sorbs2, Unc45b, Mtrnr2l7, Cxcl13, Myh4, Sprr2k, Patj, Zbp1,
Mymk, Asb2, Nrap, Hspb2, Jsrp1, Rap1gap2, Chi3l1, Mb, Hephl1, Hhatl, Mss51, Mef2a, GM17711, Pdlim3, Usp2, Acsl6, Trim72, Actn2, Ccdc141, Ccdc88c, Mmp15, Tnnt3, Ankrd2, Otog, Cldn2,
Rhox4d, Mustn1, Pygm, Scx, Cavin4, Tnni1, Mymx, Lmod3, Gm7367, R3hdml, Hrc, Tm6sf1, Tcap, Rassf3, Obsl1, Oas1a, Camk2a, Ank1, Prkag3, Igfbp2, Eif1ad7, Slc6a19, Plekha7, Trim63, Plxnb3,
Alpk3, Ckm, Ccl8, Tnni2, Smim5, Phf11d, Cd36, Csrp3, Asb16, Myl9, Ndrg2, Atp9a, Myh8, Tas1r1, Fbxl22, Ttn, Fgf21, Fabp3, Klhl41, Hjv, Ppfia4, Susd5, Actg2, Nav2, Smpx,
Tceal5, BC051019, Frmpd1, Hacd1, Mx2, Tcp11x2, Myh7, Cd300lb, Synpo2l, Coro6, Dbndd1, Gatm, Mttp, Cacna1s, Itgb1bp2, Lrrc74b, Cbfa2t3, Porcn, Srl, Cox8b, Mybph, Chrng, Myom2, Sgca, Dysf,
Ephb2, Chrnb1, Trim55, Dhrs7c, Sgcg, Erbb3, Gprc5c, Tagln, Oas2, Shisa2, Adamtsl2, Enah, Fst, Ache, Dok7, Actc1, Tmem182, Ccdc134, Gm6650, Jph1, Pgm5, Casq2, Tnnt2, Myod1, Best1,
Aamdc, Cd200, Tspan13, Myom1, Myh3, Nmrk2, Stac3, Dapk2, Fndc5, Klhl30, Smyd1, Myh1, Depp1, Bst2, Obscn, Gadd45b, Klhl40, Sh3bgr, Fgd3, Chrnd, Ptgds, Pagr1a, Apobec2, Acta1, Popdc2,
Myl4, Hecw2, Trim54, Tmem38a, Rbm38, Ryr1, Cav3, Art1, Gm13889, Ddc, Pdgfb, Hspb7, Rflnb, Neb, Zfp969, Mylpf, Fgfr3, E2f2, Ighm, Adora1, Chn1, Jph2, Myh7b, Baiap2l1, Pkhd1

Study: GSE61205
